# NUAK2

Organism: Homo sapiens
Source: Harmonizome dataset LINCS L1000 CMAP CRISPR Knockout Consensus Signatures
Set type: gene perturbation
Association: gene-gene associations by differential expression of gene A following perturbation of gene B
Measurement: gene expression by L1000 assay

NUAK family, SNF1-like kinase, 2.  (NCBI Entrez Gene Database, 81788)

Increased expression (249):
IFI27, HSPA1A, SELENOP, GNAS, CXCL8, IFI44L, TENT5A, CXADR, JPT1, BTG3, IFI6, ATF3, TM4SF1, KRT18, MX1, LAPTM4B, IFIT3, IFIT1, KLF6, DKK1, KRT7, MAGEA3, CYP4B1, GALNT3, GADD45A,
ISG15, DSP, IFI44, AKR1C2, GUSBP3, CLIC5, CDKN1A, PCNA, ARPP19, HSPA6, JUP, XIC, IER5, DNAJC12, EGR1, APOD, ASS1, PMAIP1, MELK, HMOX1, MX2, MVP, ARHGAP12, CPA3, SST,
PRNP, TXNDC9, CHGB, MBNL2, SLC18A1, PEG10, PRSS21, ANXA2P2, TRIB3, TCIM, PHLDA2, XAF1, MIR22HG, DDIT3, TSPAN8, IRS2, AIM2, AKR1C1, PLIN2, AKR1C3, CXCL13, AKAP12, DNAJB9, TOB1, PXDC1,
KDM5B, NPIPB3, STX3, IFI35, RPS27L, MMP1, AKR1B10, OPTN, ETNK1, CCNA2, NEAT1, BTG1, ACOT9, LAMTOR3, ARAP2, ATP5F1C, MAP1LC3B, JAG1, AREG, THBS2, CXCL10, COCH, HOPX, GULP1, FNDC3B,
DUSP10, SH3GLB1, TGFBR3, SPEN, HSPB1, ZNF160, BST2, PCLAF, PAM, OAS1, SLC38A2, ATP8B1, CDC123, FUT8, STAB1, MCL1, MXRA7, NEK7, GBP2, RSAD2, SQSTM1, ADH1B, CCNG2, EIF2S3, RRAGC,
BAMBI, CRK, CNIH4, ISG20, DHRS2, MAF, CHIC2, FAR2, RAB32, OAS2, LIF, CLEC3B, LCP1, LGALS3BP, HMBOX1, GUCY1A1, GOLGA8A, SMURF2, TNFSF4, PPP3CA, ZMYND8, SLC30A1, TM4SF4, DEFB1, CHMP5,
DMTF1, MAGEA1, PERP, CTSC, RBMS1, SPON1, DUSP5, TGFBR2, HOXC6, MYO6, TPD52, GNA11, DUSP6, HSPA2, DSTN, TAC1, ZNF652, OAS3, DCBLD2, FLRT3, ABCG2, DHRS7, PRSS23, VPS4B, ACLY,
HOMER1, LRRC37A3, BLTP2, CXCL11, RND3, ITGB4, RGS16, MAFB, MEX3C, ARID5B, CSTB, KLHL24, SIK1, HACD3, TSPAN13, ZFP36, LINC00623, RRAGD, GARS1, ADAM10, OSBPL10, KRT8, PDLIM1, GLRX, SCPEP1,
ZKSCAN1, SCARB2, SPINK1, HSD17B11, PFKP, ERMP1, CD63, SLC35F2, SETBP1, DCAF6, MCUR1, SHC1, PPP1R15A, AGR2, RANBP9, EPCAM, MGST3, ITPR3, VGLL4, RIGI, WT1, RTP4, TNFRSF10B, HEATR1, EGR3,
LAMC2, CKS2, MSL1, L1CAM, RFTN1, ARL6IP5, GSN, ABHD3, HAUS2, CTNNA1, UBE2L6, CIDEC, RNFT1, NDRG4, ROBO1, ARHGAP17, KRT10, INAVA, TAOK1, S100A4, GEM, SNAI2, BMP2, ATP6V1G1

Decreased expression (248):
P3H2, ALDH2, SNCA, CTSH, HLA-DQA1, PRKAR2B, DCXR, COL1A2, LEFTY1, ICMT, SLC4A4, FBP1, LMNB1, POSTN, NAV2, STC1, RAD51AP1, PIPOX, MYBL1, FOXM1, NR1H2, MDFIC, CRYBG1, TBC1D31, NMU,
PCCA, COPS7A, SLC6A8, ZNF423, AOC1, SLC25A11, PRUNE2, SCD, DIPK1A, DBF4, IMPA2, ZDHHC4, SLC47A1, RFC5, ANPEP, TMT1A, SPC25, OIP5, CEP70, RIDA, EHHADH, MT1E, ACO2, FZD5, TARDBP,
LRRC47, EPHX1, CAB39, LEF1, L1TD1, ABHD10, KIF15, EREG, SPRED2, SLC25A13, SUCLA2, GALNT12, PDE4A, OXA1L, CDC42EP3, ALPL, KHK, LIN28A, PLPBP, SLC7A1, COL18A1, PIMREG, AMD1, HAT1, AUTS2,
PSIP1, TST, MT1M, PSAT1, DSCC1, NUSAP1, STEAP3, RFC3, RGCC, DHRS3, SDC1, CYP26A1, NUCB1, SAMM50, FTO, CD320, DHDDS, SFRP1, MLF2, COL6A3, HNRNPH3, PAH, ANO1, FGFR3, EIF2AK2,
FAM149A, HMG20B, TAF15, SLC17A3, FBXO5, TOR1A, RPS4Y1, PSMB8, SRSF6, ACADM, COL9A2, DLD, RGS10, EPHX2, LTBP1, EXPH5, ENO2, OBI1, CHN2, DLGAP5, SH3BP4, SLCO4A1, ZC3H13, H2AZ2, IGFBP5,
BIRC5, GLUL, SERPINB9, SERPINA1, CAMP, MYBL2, PASK, SNX10, BHMT, NID2, AKR7A2, DCPH1, PTK2, DPYS, C5, RASGRP1, RPIA, CLDN10, MT1F, INSIG1, SF3A3, CNN1, ACAT2, ERLIN2, APBA2,
CCKBR, S100A12, PITPNC1, YKT6, CST3, POLR2E, TMEM176A, TBC1D4, FAM234B, AURKB, PRPS1, BEX1, PACSIN2, MRPL4, GTPBP8, TRIB2, IDO1, VSNL1, HAUS7, ALDH8A1, NUDT15, KPNA3, ANKRD46, FHOD3, PPP1R3C,
SHCBP1, CRTC3, PDZD8, SAXO6, ID1, POLD3, NEIL3, TRMT5, RAD23B, LGALS2, SUB1, HTRA1, COL2A1, KIF11, SLC25A15, XRCC6, PXMP2, ACTG2, GPR143, LYZ, VAMP1, HLA-DPA1, CPE, LTF, MCM5,
CHST1, DACT1, IQGAP2, TERF1, KIF18A, GAMT, GSTP1, NAGA, NEK2, NANS, ERCC6L, ANP32E, PARPBP, HSD11B1, ISOC1, RNF130, SAP18, HNRNPA3, SLC3A1, CAPN6, CYP4A11, SLC6A3, STK39, CDCA3, RNASE6,
TECR, ACD, SLC25A1, SPR, MYCN, VANGL1, PI3, BTBD2, ITGA5, CSF2RB, POU5F1P3, TNFRSF1B, GPR183, NDUFA5, NACC2, MRPL20, TCF7L1, GPC1, RERE, ZNF106, NRN1, SV2A, CADPS2

Link: https://ncbi.nlm.nih.gov/gene/81788
